CPC006 SW480 6H-phorbol-12-myristate-13-acetate (pma)-10.0
Homo sapiens, Enrichr library LINCS L1000 Chem Pert

Set type: genes differentially expressed after treatment with a drug or compound
Resource: https://clue.io/

Up-regulated or higher (108):
ASB4, ADM, DPM2, ATP5F1D, TANC2, AP1M2, PLXND1, BDH2, CASP1, DHRS7, ZNF79, TALDO1, ESR1, C5, ACTG1, SPACA9, CD63, RAC2, EMSY, INF2, HTR5A, RAB11B, LDB3, GCAT, NR0B2,
DIPK2B, INTS3, BCR, REX1BD, ILK, GNG5, CHMP1B, ASAH1, NR0B1, CCL25, PHKB, DLEC1, CCND1, AQP1, CD84, KCNJ12, PKP3, AGO2, SH3BP5, HNRNPAB, CLN8, BAZ2A, PPAN, FAM234B, CENPS,
PCCB, SLC27A3, EMC7, AURKA, AFF1, F11R, IL13RA1, ATF1, EZH2, CMPK1, MAPRE3, CLDN7, AKR1B1, ARID5B, C6orf62, ATXN2L, XBP1, NUDT21, VPS26C, CNMD, AMIGO2, ACSBG1, CST8, ACAA2, CCR9,
LHCGR, DEXI, KBTBD2, RRP1B, CPNE3, ZNHIT3, DDX31, LAP3, ATP2C1, TDP2, IL17RC, CAV1, ZNHIT6, EHD1, EDEM3, EIF2B3, DOCK6, CAV2, ZNHIT2, EIF1AX, FMO2, FERMT2, PTK2B, ITGA2B, LLPH,
BCL10, DNM1L, LAMB4, KIAA0485, ZNF783, ATXN10, CCDC106, KARS1

Down-regulated or lower (48):
ACO2, ACOX1, AMOT, ANGPT2, AP3S2, ATP4B, ATP9A, ATXN7L1, B4GALT7, BABAM2, BBS4, CCDC88A, CCKBR, COLGALT2, COPB2, CRYZ, CYLC1, DDR1, DMPK, DNAJC4, EDNRA, EIF4EBP1, FGA, FGFR3, GAR1,
GDPD5, GP9, GPX3, H2AZ1, HCG4B, IL1R1, ISL1, JMJD7, KCNK7, KIF3B, KIF3C, LINC01565, NALF2, NPM1, NPM3, NRG1, PPIG, SGF29, SMYD3, SYNE2, THAP11, TMEM97, TSPAN4
